Organism: Homo sapiens
Source: Harmonizome dataset CMAP Signatures of Differentially Expressed Genes for Small Molecules
Set type: small molecule perturbation
Association: gene-small molecule associations by differential expression of gene following small molecule perturbation
Measurement: gene expression by microarray

Increased expression (96):
- DPF1 (double PHD fingers 1)
- VAX2 (ventral anterior homeobox 2)
- ANKH (ANKH inorganic pyrophosphate transport regulator)
- PCYT1A (phosphate cytidylyltransferase 1A, choline)
- MRE11 (MRE11 double strand break repair nuclease)
- TNFRSF9 (TNF receptor superfamily member 9)
- RMND5A (required for meiotic nuclear division 5 homolog A)
- CD53 (CD53 molecule)
- CA1 (carbonic anhydrase 1)
- TSHR (thyroid stimulating hormone receptor)
- SULT2B1 (sulfotransferase family 2B member 1)
- ZNF334 (zinc finger protein 334)
- HSF1 (heat shock transcription factor 1)
- VGLL3 (vestigial like family member 3)
- ARSA (arylsulfatase A)
- DNAI2 (dynein axonemal intermediate chain 2)
- LRRC37A4P (leucine rich repeat containing 37 member A4, pseudogene)
- ELAVL3 (ELAV like RNA binding protein 3)
- SYNGR1 (synaptogyrin 1)
- HOXD10 (homeobox D10)
- CAMK2B (calcium/calmodulin dependent protein kinase II beta)
- GP1BA (glycoprotein Ib platelet subunit alpha)
- HOXB7 (homeobox B7)
- PTPRJ (protein tyrosine phosphatase receptor type J)
- SEMA4G (semaphorin 4G)
- SPHK2 (sphingosine kinase 2)
- ELOA2 (elongin A2)
- COMMD4 (COMM domain containing 4)
- VAV3 (vav guanine nucleotide exchange factor 3)
- ING4 (inhibitor of growth family member 4)
- B4GALT1 (beta-1,4-galactosyltransferase 1)
- PCDH11Y (protocadherin 11 Y-linked)
- SLC4A4 (solute carrier family 4 member 4)
- FABP7 (fatty acid binding protein 7)
- CTNND2 (catenin delta 2)
- BGN (biglycan)
- VPS13A (vacuolar protein sorting 13 homolog A)
- PRTN3 (proteinase 3)
- PLCB1 (phospholipase C beta 1)
- APOC4 (apolipoprotein C4)
- IFFO1 (intermediate filament family orphan 1)
- CACFD1 (calcium channel flower domain containing 1)
- CT62 (cancer/testis associated 62)
- CYP4F2 (cytochrome P450 family 4 subfamily F member 2)
- RIMS2 (regulating synaptic membrane exocytosis 2)
- CDC42 (cell division cycle 42)
- IL1RN (interleukin 1 receptor antagonist)
- STAB1 (stabilin 1)
- GSPT1 (G1 to S phase transition 1)
- NF1 (neurofibromin 1)
- PRSS8 (serine protease 8)
- KRT24 (keratin 24)
- RBMS3 (RNA binding motif single stranded interacting protein 3)
- SPAG6 (sperm associated antigen 6)
- ETV1 (ETS variant transcription factor 1)
- LIPE (lipase E, hormone sensitive type)
- PTGS1 (prostaglandin-endoperoxide synthase 1)
- SLC2A1 (solute carrier family 2 member 1)
- CACNB1 (calcium voltage-gated channel auxiliary subunit beta 1)
- CTSS (cathepsin S)
- PIK3CD (phosphatidylinositol-4,5-bisphosphate 3-kinase catalytic subunit delta)
- BTNL2 (butyrophilin like 2)
- APP (amyloid beta precursor protein)
- PIPOX (pipecolic acid and sarcosine oxidase)
- BCL6 (BCL6 transcription repressor)
- HECW1 (HECT, C2 and WW domain containing E3 ubiquitin protein ligase 1)
- CBARP (CACN subunit beta associated regulatory protein)
- ST7L (suppression of tumorigenicity 7 like)
- GLYAT (glycine-N-acyltransferase)
- HLCS (holocarboxylase synthetase)
- MARK1 (microtubule affinity regulating kinase 1)
- RNF40 (ring finger protein 40)
- GYG2 (glycogenin 2)
- ID4 (inhibitor of DNA binding 4)
- TCF3 (transcription factor 3)
- CYTH3 (cytohesin 3)
- KCNAB3 (potassium voltage-gated channel subfamily A regulatory beta subunit 3)
- TEX261 (testis expressed 261)
- PYY (peptide YY)
- MMP25 (matrix metallopeptidase 25)
- SUGP1 (SURP and G-patch domain containing 1)
- G3BP1 (G3BP stress granule assembly factor 1)
- KCNAB1 (potassium voltage-gated channel subfamily A regulatory beta subunit 1)
- NR6A1 (nuclear receptor subfamily 6 group A member 1)
- CALCR (calcitonin receptor)
- CLBA1 (clathrin binding box of aftiphilin containing 1)
- PEX3 (peroxisomal biogenesis factor 3)
- VASH1 (vasohibin 1)
- PSG9 (pregnancy specific beta-1-glycoprotein 9)
- PLK4 (polo like kinase 4)
- RNF122 (ring finger protein 122)
- USP5 (ubiquitin specific peptidase 5)
- MSX2 (msh homeobox 2)
- CDH5 (cadherin 5)
- CSF1R (colony stimulating factor 1 receptor)
- LINC00652 (long independently transcribed non-coding RNA 652)

Decreased expression (96):
- LZTS3 (leucine zipper tumor suppressor family member 3)
- THRB (thyroid hormone receptor beta)
- PIDD1 (p53-induced death domain protein 1)
- ANXA10 (annexin A10)
- PREX2 (phosphatidylinositol-3,4,5-trisphosphate dependent Rac exchange factor 2)
- LRRC2 (leucine rich repeat containing 2)
- ZBTB22 (zinc finger and BTB domain containing 22)
- EYA4 (EYA transcriptional coactivator and phosphatase 4)
- H1-4 (H1.4 linker histone, cluster member)
- LRFN4 (leucine rich repeat and fibronectin type III domain containing 4)
- NPVF (neuropeptide VF precursor)
- DBF4B (DBF4B-CDC7 kinase regulatory subunit)
- ANP32A-IT1 (ANP32A intronic transcript 1)
- EXO5 (exonuclease 5)
- PRSS53 (serine protease 53)
- AP1S1 (adaptor related protein complex 1 subunit sigma 1)
- DDN (dendrin)
- EYA3 (EYA transcriptional coactivator and phosphatase 3)
- ATP1A3 (ATPase Na+/K+ transporting subunit alpha 3)
- ZNF747 (zinc finger protein 747)
- EMSY (EMSY transcriptional repressor, BRCA2 interacting)
- SCN1B (sodium voltage-gated channel beta subunit 1)
- GUCY1A1 (guanylate cyclase 1 soluble subunit alpha 1)
- RPGRIP1L (RPGRIP1 like)
- TPRA1 (transmembrane protein adipocyte associated 1)
- SAYSD1 (SAYSVFN motif domain containing 1)
- LSM14B (LSM family member 14B)
- KRT86 (keratin 86)
- TMEM8B (transmembrane protein 8B)
- RAI2 (retinoic acid induced 2)
- SLC16A6 (solute carrier family 16 member 6)
- VGF (VGF nerve growth factor inducible)
- CNTFR (ciliary neurotrophic factor receptor)
- RAB40A (RAB40A, member RAS oncogene family)
- OSBP2 (oxysterol binding protein 2)
- PPL (periplakin)
- OR2F1 (olfactory receptor family 2 subfamily F member 1)
- BDKRB1 (bradykinin receptor B1)
- SSTR4 (somatostatin receptor 4)
- FBXO46 (F-box protein 46)
- GPR19 (G protein-coupled receptor 19)
- H2BC15 (H2B clustered histone 15)
- KMT5A (lysine methyltransferase 5A)
- PPP3R1 (protein phosphatase 3 regulatory subunit B, alpha)
- LOC202181
- NAA80 (N-alpha-acetyltransferase 80, NatH catalytic subunit)
- LIME1 (Lck interacting transmembrane adaptor 1)
- GPRIN2 (G protein regulated inducer of neurite outgrowth 2)
- DDX54 (DEAD-box helicase 54)
- SLC12A8 (solute carrier family 12 member 8)
- HIRA (histone cell cycle regulator)
- MICAL1 (microtubule associated monooxygenase, calponin and LIM domain containing 1)
- NOTCH1 (notch receptor 1)
- GPC3 (glypican 3)
- TNFSF12 (TNF superfamily member 12)
- CCDC198 (coiled-coil domain containing 198)
- MAL (mal, T cell differentiation protein (MAL blood group))
- CLEC2B (C-type lectin domain family 2 member B)
- LINC00260 (long independently transcribed non-coding RNA 260)
- HOXC4 (homeobox C4)
- PLBD1 (phospholipase B domain containing 1)
- SLC18A2 (solute carrier family 18 member A2)
- OLFML2A (olfactomedin like 2A)
- ZNF669 (zinc finger protein 669)
- SLC34A2 (solute carrier family 34 member 2)
- PBOV1 (prostate and breast cancer overexpressed 1)
- SLC9A2 (solute carrier family 9 member A2)
- DNAH17 (dynein axonemal heavy chain 17)
- MBL1P (mannose binding lectin 1, pseudogene)
- BMP15 (bone morphogenetic protein 15)
- SETD1A (SET domain containing 1A, histone lysine methyltransferase)
- ACE (angiotensin I converting enzyme)
- HOOK1 (hook microtubule tethering protein 1)
- ARHGAP22 (Rho GTPase activating protein 22)
- SH3TC2 (SH3 domain and tetratricopeptide repeats 2)
- S1PR1 (sphingosine-1-phosphate receptor 1)
- SCUBE3 (signal peptide, CUB domain and EGF like domain containing 3)
- IFT140 (intraflagellar transport 140)
- SPRYD7 (SPRY domain containing 7)
- CHRNB1 (cholinergic receptor nicotinic beta 1 subunit)
- FBRS (fibrosin)
- BAX (BCL2 associated X, apoptosis regulator)
- C3AR1 (complement C3a receptor 1)
- CSGALNACT1 (chondroitin sulfate N-acetylgalactosaminyltransferase 1)
- CORO1A (coronin 1A)
- ERN2 (endoplasmic reticulum to nucleus signaling 2)
- RAB3IL1 (RAB3A interacting protein like 1)
- KLF13 (KLF transcription factor 13)
- RFPL3 (ret finger protein like 3)
- USP19 (ubiquitin specific peptidase 19)
- TNFRSF14 (TNF receptor superfamily member 14)
- LY6D (lymphocyte antigen 6 family member D)
- BAHCC1 (BAH domain and coiled-coil containing 1)
- TIGD6 (tigger transposable element derived 6)
- CYBRD1 (cytochrome b reductase 1)
- PCDHA5 (protocadherin alpha 5)

Set: cefsulodin-4067
